Prestwick-984-4948
Homo sapiens, Harmonizome dataset CMAP Signatures of Differentially Expressed Genes for Small Molecules

Set type: small molecule perturbation
Association: gene-small molecule associations by differential expression of gene following small molecule perturbation
Measurement: gene expression by microarray

Increased expression (99):
- PIM2 (Pim-2 proto-oncogene, serine/threonine kinase)
- TMT1A (thiol methyltransferase 1A)
- PLD1 (phospholipase D1)
- POPDC3 (popeye domain cAMP effector 3)
- DLG5 (discs large MAGUK scaffold protein 5)
- TREX1 (three prime repair exonuclease 1)
- SIDT2 (SID1 transmembrane family member 2)
- SLC17A7 (solute carrier family 17 member 7)
- OR2H2 (olfactory receptor family 2 subfamily H member 2)
- MTRF1L (mitochondrial translation release factor 1 like)
- ROCK2 (Rho associated coiled-coil containing protein kinase 2)
- HOXD11 (homeobox D11)
- MFAP3L (microfibril associated protein 3 like)
- IGLJ3 (immunoglobulin lambda joining 3)
- OBSCN (obscurin, cytoskeletal calmodulin and titin-interacting RhoGEF)
- DSPP (dentin sialophosphoprotein)
- IFIT1 (interferon induced protein with tetratricopeptide repeats 1)
- H4C4 (H4 clustered histone 4)
- FEZ2 (fasciculation and elongation protein zeta 2)
- PAX5 (paired box 5)
- GABRQ (gamma-aminobutyric acid type A receptor subunit theta)
- NR2E3 (nuclear receptor subfamily 2 group E member 3)
- PPP1R17 (protein phosphatase 1 regulatory subunit 17)
- TRGV5 (T cell receptor gamma variable 5)
- ASAP3 (ArfGAP with SH3 domain, ankyrin repeat and PH domain 3)
- XYLB (xylulokinase)
- ELSPBP1 (epididymal sperm binding protein 1)
- SLC7A1 (solute carrier family 7 member 1)
- OR7A5 (olfactory receptor family 7 subfamily A member 5)
- DRD2 (dopamine receptor D2)
- HERC4 (HECT and RLD domain containing E3 ubiquitin protein ligase 4)
- FHL1 (four and a half LIM domains 1)
- GLDC (glycine decarboxylase)
- EDNRA (endothelin receptor type A)
- PRMT2IP (PRMT2 interacting protein)
- TREM1 (triggering receptor expressed on myeloid cells 1)
- VWA5A (von Willebrand factor A domain containing 5A)
- TENT5C (terminal nucleotidyltransferase 5C)
- MRPS18C (mitochondrial ribosomal protein S18C)
- RASGRP2 (RAS guanyl releasing protein 2)
- NPR3 (natriuretic peptide receptor 3)
- OAS1 (2'-5'-oligoadenylate synthetase 1)
- SETBP1 (SET binding protein 1)
- ALDOB (aldolase, fructose-bisphosphate B)
- HOMER3 (homer scaffold protein 3)
- LRRFIP1 (LRR binding FLII interacting protein 1)
- CACNB2 (calcium voltage-gated channel auxiliary subunit beta 2)
- CD8A (CD8 subunit alpha)
- CDADC1 (cytidine and dCMP deaminase domain containing 1)
- USP22 (ubiquitin specific peptidase 22)
- SRCAP (Snf2 related CREBBP activator protein)
- PDGFA (platelet derived growth factor subunit A)
- EFCAB11 (EF-hand calcium binding domain 11)
- HR (HR lysine demethylase and nuclear receptor corepressor)
- GP5 (glycoprotein V platelet)
- CCDC85C (coiled-coil domain containing 85C)
- SUGP1 (SURP and G-patch domain containing 1)
- TRIM36 (tripartite motif containing 36)
- OLFML2A (olfactomedin like 2A)
- SMC4 (structural maintenance of chromosomes 4)
- USP19 (ubiquitin specific peptidase 19)
- LRRC15 (leucine rich repeat containing 15)
- BLNK (B cell linker)
- EGFL7 (EGF like domain multiple 7)
- ATF6B (activating transcription factor 6 beta)
- HEXIM1 (HEXIM P-TEFb complex subunit 1)
- ZC3H13 (zinc finger CCCH-type containing 13)
- LY6G6C (lymphocyte antigen 6 family member G6C)
- ZNF446 (zinc finger protein 446)
- AIF1 (allograft inflammatory factor 1)
- RBFOX1 (RNA binding fox-1 homolog 1)
- CYP2W1 (cytochrome P450 family 2 subfamily W member 1)
- NOP16 (NOP16 nucleolar protein)
- LHX2 (LIM homeobox 2)
- CES3 (carboxylesterase 3)
- LMF2 (lipase maturation factor 2)
- SIRT5 (sirtuin 5)
- TUBA4B (tubulin alpha 4b)
- MEF2D (myocyte enhancer factor 2D)
- PLCG1 (phospholipase C gamma 1)
- FBXW4P1 (F-box and WD repeat domain containing 4 pseudogene 1)
- GAD2 (glutamate decarboxylase 2)
- PLA2R1 (phospholipase A2 receptor 1)
- WSCD1 (WSC domain sialate O sulfotransferase 1)
- SSX3 (SSX family member 3)
- PPIL2 (peptidylprolyl isomerase like 2)
- MMP3 (matrix metallopeptidase 3)
- IKZF1 (IKAROS family zinc finger 1)
- DOCK6 (dedicator of cytokinesis 6)
- RB1 (RB transcriptional corepressor 1)
- AUTS2 (activator of transcription and developmental regulator AUTS2)
- HBB (hemoglobin subunit beta)
- ZNF682 (zinc finger protein 682)
- IDS (iduronate 2-sulfatase)
- RBM5 (RNA binding motif protein 5)
- GAD1 (glutamate decarboxylase 1)
- ALOXE3 (arachidonate epidermal lipoxygenase 3)
- XRCC4 (X-ray repair cross complementing 4)
- CAMK1 (calcium/calmodulin dependent protein kinase I)

Decreased expression (100):
ACTG2 NSD1 TSPAN5 ZNF552 N4BP3 FCHO1 KMT5A PADI1 METTL16 PDE6B TTC23 EFHD2 DAPP1 SMPD2 CLDN1 MMP15 IFI6 ZBTB22 IRF2BP1 TRPC4AP IFI27 ECHDC3 STK16 MED9 TBC1D17
ATP13A2 MED24 ONECUT2 MB SLC47A1 ZBED1 ACSL4 SLC29A3 NT5C WDR4 ZNF304 ZNF557 SLC26A6 TAF15 MRPL44 SMPDL3B ZNF16 PGBD5 SH2B3 LHX6 FAAP24 TRPM4 TRIM25 JUNB NT5E
PPP1R9A DNMT3A PLEKHO1 MMS19 WFDC2 BAHCC1 PLEKHM2 GTF2H4 PRELID3A RASAL1 MOSPD3 CCDC186 RNPEPL1 XPNPEP3 PHEX C1orf105 SREBF2 POLL UCN MAP3K8 ZNF639 DFFB ZNF37BP COMMD9 PLCD1
H2AC17 TRIM21 ANXA2P3 IL22 MICALL2 DHX35 WDR25 DYRK3 FBXW7 DOC2A CNGB3 SH2D4A IGSF1 ZNF750 MACF1 RLN1 VPS33A GAB2 TUBA3C CYP26A1 CFD ZCWPW1 HYAL2 CYP17A1 HOXA4
